Organism: Homo sapiens
Source: Harmonizome dataset NIBR DRUG-seq U2OS MoA Box Gene Expression Profiles
Set type: drug perturbation
Association: gene-drug perturbation associations by differential expression of gene following drug perturbation
Measurement: gene expression by RNA-seq

Increased expression (5):
BUD31, RPL34, NNMT, RASSF6, ID3

Set: CA-61-VV83_10uM
Dose=10uM (Novartis)
